CSNK2A1
Homo sapiens, Harmonizome dataset CM4AI KOLF21J CRISPRi Gene Perturbation Atlas

casein kinase 2, alpha 1 polypeptide. Casein kinase II is a serine/threonine protein kinase that phosphorylates acidic proteins such as casein. It is involved in various cellular processes, including cell cycle control, apoptosis, and circadian rhythm. The kinase exists as a tetramer and is composed of an alpha, an alpha-prime, and two beta subunits. The alpha subunits contain the catalytic activity while the beta subunits undergo autophosphorylation. The protein encoded by this gene represents the alpha subunit. While this gene is found on chromosome 20, a related transcribed pseudogene is found on chromosome 11. Three transcript variants encoding two different proteins have been found for this gene. [provided by RefSeq, Jul 2014] (NCBI Entrez Gene Database, 1457)

Set type: gene perturbation
Association: gene-gene perturbation associations by differential expression of gene A following perturbation of gene B
Measurement: gene expression by RNA-seq

Increased expression (268):
XPNPEP2, EPPIN, FOXA2, HGF, SOX18, IRAK1, HORMAD1, IL5RA, DUSP10, OR2AG2, FOXR1, OLIG1, NDST4, PDIA2, CRB1, FAM90A26, CD274, RASL10A, FGF23, SLC6A3, SIGLECL1, HPCAL4, IGFL4, CELF6, BTK,
NXPH3, ASB14, SLC30A2, TP53INP2, DDX53, VKORC1L1, SGCZ, CCDC87, SNAI2, TPR, NR2F1, OR5A1, AMIGO3, CSTB, SLC22A6, LVRN, MPP4, KCNRG, REN, ANKRD34A, TMEM71, SLC28A3, HMGN2, MUC22, BHMT2,
SPHK1, GYS2, C2orf78, SGK2, SLC22A11, CATSPERH, C2orf72, ALX1, PNLIPRP2, ADGRG3, RHCG, FMO3, GRID2, TMPRSS7, ADRB1, PAPOLB, NHLH1, TMOD4, GIPC3, ERVW-1, SPMIP11, ZC3H11C, NPIPA6, CTXND1, SMIM43,
LY6L, ARMH2, TAFA3, CABCOCO1, DNAI7, TMEM275, OR51M1, LY6H, GAPDHS, DSG1, NXPE1, LRTM3, ITK, CLDN2, C1orf87, TNFSF13B, ARL5C, DMP1, COX7A1, OLAH, CALCA, OR2AT4, GATA5, SDR16C5, PNPLA1,
TIMD4, STARD6, MYOC, ARID4A, TOP3B, DMBX1, HAPLN2, LRIT3, FAM3D, SLFN12L, SLC7A9, BRWD1, POLR3B, SLC11A1, TREH, CDH19, ALDH3B1, BCO1, OR2F1, TEKT3, KLK11, ANKRD63, CERS3, IL12A, SCGB1A1,
CSPG4, ABHD17C, MUC17, TRIP6, KRTAP5-11, HAMP, MRLN, RAD21L1, KCNA6, EGR3, ZNF843, GCGR, DHX29, LGALS12, SLC25A31, GPR150, GPR149, OPALIN, PLA2G5, CNGB1, STRC, HLA-DQB2, SEL1L2, CD28, PRPH,
FSHR, SAMD7, ANKMY1, C8G, LY96, FGB, ITGB3, PDCD1LG2, NT5C1B, CA5A, PHACTR3, POTEI, IFITM10, PXN, PUS3, SLX1A, TGM6, LYZL1, SNTN, CD84, KCNJ10, TMEM86A, ADM5, FUT6, CD80,
MSLN, CACNG3, PPDPF, LOXL4, NTSR2, EPO, STOML3, LANCL3, PIK3C2G, ANGPTL5, PAMR1, HSD17B4, AKR1C1, PRKDC, LOC112694756, DUSP15, UTP25, AFG1L, GABRG1, SLC35B1, WASL, AQP3, PNMA8C, SUMO4, SIGLEC10,
SERTAD4, PPP4C, AGAP6, DNAJC27, FAT4, DENND4A, LYPLA1, CLVS2, CSGALNACT1, RBPMS, RFC4, DNAJC18, SULT1A3, DMXL1, LARS1, CLSPN, H2AC14, TRIM25, CPOX, PKN1, EXTL2, ANKRD24, TMEM230, SLC39A3, PRPF8,
ZCCHC7, ERLIN2, FNBP4, ANKH, GAPDH, FHIT, COMMD10, GINS3, KRABD2, PRMT2, B4GALNT3, DNAJA4, ALDH2, ZNF136, MID1IP1, GATM, DMAC1, TRAPPC9, FAM20C, CHMP5, GSTO1, NUF2, CLEC11A, OGDHL, NFKBIZ,
MAP2K1, TRIML2, POLE4, ZMAT5, SLC43A1, PPP4R1, VGLL4, POLR2H, STBD1, SART1, IDH2, REXO4, ADAMTS15, ARHGEF39, NANOG, DBI, NOMO3, ITGB1

Decreased expression (172):
ROBO2 NOS2 GSG1L MSH5 ROR1 SRGAP1 ANAPC15 DDX60 SLC29A4 THBS3 COL23A1 MAVS CACNA1G SHTN1 ARHGAP30 CLSTN2 PNMA3 KANSL2 EZH1 TRIB1 UBE2H EYA1 SEMA4C COL9A2 GUCY1B1
MELTF ZFHX4 ADGRD1 GRAMD2B GCHFR YIPF1 PHC3 DNAH5 OVOL3 FAM161B OSBPL10 DHRSX MOV10 OR2A14 TNMD GALNT9 GPC4 EPOP SLC5A8 CCDC194 COL16A1 TTLL2 MROH6 AOC2 C8orf74
PTGS1 CARMIL3 SH2D6 TOMM20L TNFSF9 PAQR9 TFEB MUC19 FAM107A RASL11A OPRM1 TBC1D9 CALHM2 NGEF CALR3 IGSF23 IL1A SEC14L4 SIAH3 LRRC19 ZMYND12 PDS5A ARHGAP15 RGS22 MRPS6
C1QL3 RSPH14 SLC4A2 HCN4 PHF23 EEF1A2 F12 CDS1 ZNF185 PRRG2 SDCCAG8 HS1BP3 AKR1A1 ARMC8 REEP4 WDPCP JOSD2 CSNK2A1 BEST4 MTHFD2L ARFGEF3 TBCA DUSP6 LRRK1 SMIM29
SRGAP2C TPD52 EEF1AKMT1 MAP1S SRGAP2 GPC3 ALDH7A1 BCAS2 TRIM69 USP32 CENPS PP2D1 STARD5 PTPRS TVP23A IFITM1 INSYN2A KCTD1 NRXN1 LZTR1 RAB6B DUSP4 CDK5RAP3 MBTD1 ROCK2
ZBTB33 TINAGL1 NFATC1 ZNF76 TRPM3 GGT7 HEXIM1 PLD5 INPP5A ARK2C ACLY GALNT8 CRK RNF38 DIAPH2 DDX42 TRAF5 WLS PPP1CA ZNF813 COQ5 FAM111B IQGAP2 ZDHHC22 PFKM
WHR1 SBNO1 INSIG2 CDC25B SLC19A1 SGO1 FSCN3 TRIM2 NCF2 INPP1 IGF2BP3 TRAF1 NPAS2 SPDYE16 C2CD3 CDC40 TUG1 FAM221A MAP1LC3B2 SLC19A2 PRMT7 ARF4
